# MIB2

Organism: Homo sapiens
Source: Harmonizome dataset CM4AI KOLF21J CRISPRi Gene Perturbation Atlas
Set type: gene perturbation
Association: gene-gene perturbation associations by differential expression of gene A following perturbation of gene B
Measurement: gene expression by RNA-seq

mindbomb E3 ubiquitin protein ligase 2.  (NCBI Entrez Gene Database, 142678)

Increased expression (201):
C5orf46, HCRTR2, ANKRD34A, TRAT1, BIRC7, TMEM71, OR2AJ1, SLC28A2, TTPA, ADH1A, SH2D6, LAPTM5, SPANXB1, NPAP1, FAM167A, SCGN, KNG1, CABP4, CLEC19A, ADAT3, NPIPA8, FGF6, PCDHGA11, HIGD1C, MEIG1,
WFDC11, PITX1, OR6B1, IRX4, BOLA2, SLC22A7, SETSIP, TAS2R13, CPLX1, MAS1, ITIH6, THEMIS, PRR27, SLC22A9, SLCO1B3, P2RY2, VSIR, SELE, ERVW-1, GBP3, MCHR2, SCEL, FFAR1, CEACAM8, H3-5,
PPP1R2B, SPMIP11, SPATA31H1, SPEGNB, H2BK1, H3C3, GLYATL1B, TEX55, AJM1, ADRB3, CYLC1, LSP1, C1QTNF9, ZNF257, COXFA4L3, IL5, TACSTD2, C1orf87, RS1, SPDYC, CCR3, TMEM40, TTR, FCMR, OR52E5,
MOV10L1, ASIC3, NPIPB8, BARX2, SPATA31G1, OR14A2, PCDHGA4, ITGB7, RESP18, TG, CERKL, C7orf33, ZNF703, ZSCAN4, CCL24, PENK, NR5A1, CTSF, FNDC9, PALMD, PRPH, EMILIN3, CYP1A1, RSPH10B, FOXE3,
OR52K1, CYP4F22, ALOXE3, CCL17, VWA3B, CYP26B1, ZNF726, EMX2, UGT2B15, P2RX3, DUOX2, PGR, UBXN10, LPAR5, ZNF534, RGS8, PTCRA, NNMT, TEX38, IFNK, SDSL, PF4V1, GABRA4, TAS2R42, MMP12,
GJC2, LY6G6C, SLC36A3, SLFN12L, NPY2R, ENDOU, LHX5, RGS4, TIGIT, NGB, MYLK2, KRT15, AOC1, WNT2, GABRD, NUCLEOLIN, ADAM8, MIXL1, PRPSAP2, RBM25, MBIP, DMXL1, UBE2H, CIMIP7, BET1L,
MTIF2, DKKL1, ZNF84, SESN2, PGS1, BUD31, ZNF865, CYRIB, GULP1, TLE5, OR1F1, UBE2L5, VCX, LAMA4, ANXA1, FAM86B2, GAPDHS, ARHGAP4, EDEM2, EBF1, TCEA1, PRKAA2, H3C11, TDRD5, HKDC1,
MSMP, SURF2, A4GALT, LRP5, MX2, MIER3, FAM53A, SLC2A11, ZDHHC20, HSPA13, ZNF776, ARHGAP40, PCYOX1L, PNPLA5, NRG3, PMF1, KMT5A, SHISAL1, SNX17, FBLN2, HERC6, SHISA2, MTPAP, DNAJC17, CASC3,
TRMT10C

Decreased expression (80):
LAMB3 ATP5MGL GJB5 KCNJ2 PAG1 MTARC1 UPK3A SAA4 LTF EIF3CL LPA AKR1D1 CDH10 TRPV3 CLEC4G ZCCHC12 SLC5A8 TXLNB CDH17 LHFPL7 GLB1L2 AAMDC PLA2G12A LOC124904542 ELOB
ZNFX1 VSIG10L CREG2 SOX7 PTPN21 KLHL20 TASOR2 EXOSC3 TLCD2 KLF11 HJV APIP ETV2 FAM186A HSD3B7 LTB LINC02798 EVA1C TSPAN3 ZNF585B KCNG3 SPRED2 DYRK2 TMED6 PPARG
CARD19 GPR20 PUS7L MAPRE1 NCKAP5 ADGRL2 RBBP9 SLC51B UBR3 SMIM47 VSTM1 MARK1 CACNA1D GPRASP1 OR14A16 PIKFYVE TMEM82 ITIH5 ZNF704 ZFP41 POLR2K PPP1R9B ADD3 SLC27A5 SLC26A2
MPND DUSP11 MNT E2F8 INPP5J
